Organism: Homo sapiens
Source: Harmonizome dataset CMAP Signatures of Differentially Expressed Genes for Small Molecules
Set type: small molecule perturbation
Association: gene-small molecule associations by differential expression of gene following small molecule perturbation
Measurement: gene expression by microarray

Increased expression (99):
A4GNT, ACOT11, AKAP4, AP2A2, ASIP, ATP6V0A2, BBC3, BBLN, BMP10, BRSK2, CA5B, CAMKV, CASP1, CASP10, CCZ1, CD40, CD79A, CEACAM4, CFTR, CLCN6, CNKSR2, CYP2A6, DAPK1, DICER1, EPYC,
FASLG, FCER1A, GHRH, GOLGA8A, GRIA3, GRIN1, GRM2, GRM3, GSDMB, GTPBP1, H3C1, HLA-DRB4, HSPB6, IFT27, IGKV1D-13, IL1R1, INE1, ING4, INKA2, JAG1, KCNA4, KCNJ15, KCNQ3, KIF1C, KLHL25,
KLK12, KMT2A, MIER2, MXD4, MYL11, NDRG2, NHERF4, NMT2, NRG2, NRXN1, NUDT7, NUMA1, OLIG2, P2RX1, PART1, PATZ1, PDE10A, PDE2A, PDLIM4, PDPN, PF4, PFKFB4, PGAP3, POSTN, PRKACA,
PRO2964, PRTN3, PTPRH, RBFOX1, RHBDD3, SEMA4G, SERPINA5, SEZ6L, SHOX2, SLC17A2, SPAG8, STK24, SYNDIG1, TBCD, TBX21, TFDP3, TG, TGM4, TRA, TSSK2, UGT2B15, VAMP1, VAMP5, ZFP64

Decreased expression (97):
- CD79B (CD79b molecule)
- IFT70A (intraflagellar transport 70A)
- SLC39A7 (solute carrier family 39 member 7)
- SAYSD1 (SAYSVFN motif domain containing 1)
- FMOD (fibromodulin)
- SCIN (scinderin)
- DECR2 (2,4-dienoyl-CoA reductase 2)
- THNSL1 (threonine synthase like 1)
- SETD1A (SET domain containing 1A, histone lysine methyltransferase)
- FMO4 (flavin containing dimethylaniline monoxygenase 4)
- PDK4 (pyruvate dehydrogenase kinase 4)
- SCEL (sciellin)
- WDR33 (WD repeat domain 33)
- PLEKHF1 (pleckstrin homology and FYVE domain containing 1)
- TBX19 (T-box transcription factor 19)
- LOC100127972
- STRN (striatin)
- ITPKA (inositol-trisphosphate 3-kinase A)
- ZBTB48 (zinc finger and BTB domain containing 48)
- SCG2 (secretogranin II)
- ETV6 (ETS variant transcription factor 6)
- SLC4A3 (solute carrier family 4 member 3)
- GPRASP1 (G protein-coupled receptor associated sorting protein 1)
- SERPINI1 (serpin family I member 1)
- ALDH2 (aldehyde dehydrogenase 2 family member)
- MAPK3 (mitogen-activated protein kinase 3)
- TINF2 (TERF1 interacting nuclear factor 2)
- ARHGAP22 (Rho GTPase activating protein 22)
- FAM204A (family with sequence similarity 204 member A)
- MATN3 (matrilin 3)
- TCN1 (transcobalamin 1)
- BTBD8 (BTB domain containing 8)
- FBXL7 (F-box and leucine rich repeat protein 7)
- NAA80 (N-alpha-acetyltransferase 80, NatH catalytic subunit)
- CWF19L1 (CWF19 like cell cycle control factor 1)
- HERC3 (HECT and RLD domain containing E3 ubiquitin protein ligase 3)
- TGFBI (transforming growth factor beta induced)
- IREB2 (iron responsive element binding protein 2)
- BCAS4 (breast carcinoma amplified sequence 4)
- SLITRK5 (SLIT and NTRK like family member 5)
- PSMB9 (proteasome 20S subunit beta 9)
- CPNE7 (copine 7)
- MAGEH1 (MAGE family member H1)
- KMT5A (lysine methyltransferase 5A)
- ABL2 (ABL proto-oncogene 2, non-receptor tyrosine kinase)
- OSMR (oncostatin M receptor)
- MED9 (mediator complex subunit 9)
- KCNN4 (potassium calcium-activated channel subfamily N member 4)
- SNHG3 (small nucleolar RNA host gene 3)
- POM121 (POM121 transmembrane nucleoporin)
- UBQLN4 (ubiquilin 4)
- RPGRIP1L (RPGRIP1 like)
- CDK9 (cyclin dependent kinase 9)
- POMT2 (protein O-mannosyltransferase 2)
- FGL1 (fibrinogen like 1)
- C1orf35 (chromosome 1 open reading frame 35)
- CFAP44 (cilia and flagella associated protein 44)
- NEO1 (neogenin 1)
- ARHGEF1 (Rho guanine nucleotide exchange factor 1)
- PPP6R1 (protein phosphatase 6 regulatory subunit 1)
- SGK2 (serum/glucocorticoid regulated kinase 2)
- ODAD2 (outer dynein arm docking complex subunit 2)
- SLC46A3 (solute carrier family 46 member 3)
- RNF122 (ring finger protein 122)
- TSPAN32 (tetraspanin 32)
- CDKL3 (cyclin dependent kinase like 3)
- LPAR3 (lysophosphatidic acid receptor 3)
- SLC3A1 (solute carrier family 3 member 1)
- GPRIN2 (G protein regulated inducer of neurite outgrowth 2)
- DNAJC28 (DnaJ heat shock protein family (Hsp40) member C28)
- DCAF4 (DDB1 and CUL4 associated factor 4)
- LINC00472 (long independently transcribed non-coding RNA 472)
- VLDLR (very low density lipoprotein receptor)
- ATAD5 (ATPase family AAA domain containing 5)
- TSC22D4 (TSC22 domain family member 4)
- POU2F1 (POU class 2 homeobox 1)
- SH3TC1 (SH3 domain and tetratricopeptide repeats 1)
- FBXL15 (F-box and leucine rich repeat protein 15)
- PLEKHO1 (pleckstrin homology domain containing O1)
- DRC4 (dynein regulatory complex subunit 4)
- INO80D (INO80 complex subunit D)
- EFNB1 (ephrin B1)
- QPCTL (glutaminyl-peptide cyclotransferase like)
- MX1 (MX dynamin like GTPase 1)
- H4C4 (H4 clustered histone 4)
- EGR2 (early growth response 2)
- PRPH (peripherin)
- LHPP (phospholysine phosphohistidine inorganic pyrophosphate phosphatase)
- TAOK1 (TAO kinase 1)
- APOL6 (apolipoprotein L6)
- PCOTH (prostate and testis expressed opposite C1QTNF9B and MIPEP)
- QSER1 (glutamine and serine rich 1)
- H2BC14 (H2B clustered histone 14)
- SCGB2A2 (secretoglobin family 2A member 2)
- TUBA4B (tubulin alpha 4b)
- NUS1P3 (NUS1 pseudogene 3)
- ALDH3A1 (aldehyde dehydrogenase 3 family member A1)

Set: eucatropine-3759
